CPC006 A549 6H-auranofin-10.0
Homo sapiens, Enrichr library LINCS L1000 Chem Pert

Set type: genes differentially expressed after treatment with a drug or compound
Resource: https://clue.io/

Up-regulated or higher (123):
ADAP2, ADARB1, ADCY2, ADH5, AKR1C1, ARHGAP19, ASCL3, ATP2C1, AURKA, BAX, BHMT, BSPRY, BTD, C11orf71, C1orf54, C5, CALU, CAMKK2, CAP2, CARMIL1, CCDC59, CD4, CD40, CDH3, CEP104,
CNOT6, COPS3, CORIN, CYLD, DBP, DCTN5, DICER1, DTL, DTNA, DTWD1, EDA2R, ELF5, EPS8, F11R, FMO5, FOXC2, FUS, GLP2R, GNAI2, GTF3C1, HAVCR1, HNF4A, HNF4G, HSF4, HSP90B1,
HSPA1L, HSPH1, IFNA14, IFNGR1, IGHM, IKBKE, ITGB3, KBTBD11, KLHL21, LAP3, MAIP1, MAPKBP1, MELK, MPC2, NBR1, NCR3, NOX4, NPBWR2, NPEPL1, NPRL3, NR2F6, NREP, NUDT7, PDGFA, PHGDH,
PKLR, PMP22, PMPCA, PNLIPRP2, POLR1HASP, PPP1R14B, PRCP, PRX, PSG6, PTK2B, QTGAL, RARB, RASGRP2, REEP4, RFPL2, RGS5, RPA1, RPL18, RPS6KB1, RREB1, SERPINB13, SOD2, SOX11, SPINK2, SPN,
SRC, ST3GAL6, SUV39H1, TCERG1, TRIM13, UTP14A, WNT7A, WSB2, ZNF586, ZNF821, ZNF839, ZNF84, ZNF862, ZNF91, ZNF93, ZNHIT1, ZNRF4, ZP2, ZPBP, ZRSR2, ZSCAN12, ZSWIM1, ZYX

Down-regulated or lower (150):
- CTAGE1 (cutaneous T cell lymphoma-associated antigen 1)
- TSR3 (TSR3 ribosome maturation factor)
- EBF2 (EBF transcription factor 2)
- ARID5B (AT-rich interaction domain 5B)
- HLA-DQB1 (major histocompatibility complex, class II, DQ beta 1)
- LBR (lamin B receptor)
- BAMBI (BMP and activin membrane bound inhibitor)
- FLVCR2 (FLVCR choline and putative heme transporter 2)
- NR2E3 (nuclear receptor subfamily 2 group E member 3)
- APOC4 (apolipoprotein C4)
- GGTLC2 (gamma-glutamyltransferase light chain 2)
- NNT (nicotinamide nucleotide transhydrogenase)
- EPHA3 (EPH receptor A3)
- KIAA0509
- PGRMC1 (progesterone receptor membrane component 1)
- PHC1 (polyhomeotic homolog 1)
- CD68 (CD68 molecule)
- BCAT2 (branched chain amino acid transaminase 2)
- DEGS1 (delta 4-desaturase, sphingolipid 1)
- ECD (ecdysoneless cell cycle regulator)
- OXA1L (OXA1L mitochondrial inner membrane insertase)
- CHRNE (cholinergic receptor nicotinic epsilon subunit)
- CACNA2D1 (calcium voltage-gated channel auxiliary subunit alpha2delta 1)
- CLU (clusterin)
- DENR (density regulated re-initiation and release factor)
- DAAM2 (dishevelled associated activator of morphogenesis 2)
- PTPRC (protein tyrosine phosphatase receptor type C)
- CACNA1I (calcium voltage-gated channel subunit alpha1 I)
- CES3 (carboxylesterase 3)
- EID1 (EP300 interacting inhibitor of differentiation 1)
- TMEM268 (transmembrane protein 268)
- CTR9 (CTR9 component of Paf1/RNA polymerase II complex)
- CD180 (CD180 molecule)
- CD1E (CD1e molecule)
- BIRC2 (baculoviral IAP repeat containing 2)
- ACE2 (angiotensin converting enzyme 2)
- CTRL (chymotrypsin like)
- LRRC15 (leucine rich repeat containing 15)
- STAT5B (signal transducer and activator of transcription 5B)
- AHCYL2 (adenosylhomocysteinase like 2)
- ALOXE3 (arachidonate epidermal lipoxygenase 3)
- FOS (Fos proto-oncogene, AP-1 transcription factor subunit)
- CUL4B (cullin 4B)
- BZW1 (basic leucine zipper and W2 domains 1)
- GPLD1 (glycosylphosphatidylinositol specific phospholipase D1)
- FLNC (filamin C)
- CLN8 (CLN8 transmembrane ER and ERGIC protein)
- LINC00472 (long independently transcribed non-coding RNA 472)
- ANAPC5 (anaphase promoting complex subunit 5)
- MIA2 (MIA SH3 domain ER export factor 2)
- CD8B (CD8 subunit beta)
- MINDY1 (MINDY lysine 48 deubiquitinase 1)
- GNPTAB (N-acetylglucosamine-1-phosphate transferase subunits alpha and beta)
- ATF6 (activating transcription factor 6)
- RFC5 (replication factor C subunit 5)
- BRF1 (BRF1 general transcription factor IIIB subunit)
- FCAR (Fc alpha receptor)
- DKK3 (dickkopf Wnt signaling pathway inhibitor 3)
- GNPAT (glyceronephosphate O-acyltransferase)
- CA12 (carbonic anhydrase 12)
- C9ORF38
- PIERCE1 (piercer of microtubule wall 1)
- CMKLR1 (chemerin chemokine-like receptor 1)
- FAM114A2 (family with sequence similarity 114 member A2)
- GLRX (glutaredoxin)
- ELP5 (elongator acetyltransferase complex subunit 5)
- ENO1 (enolase 1)
- GTF2E2 (general transcription factor IIE subunit 2)
- TMCO1 (transmembrane and coiled-coil domains 1)
- DNAH17 (dynein axonemal heavy chain 17)
- ABAT (4-aminobutyrate aminotransferase)
- ZNF148 (zinc finger protein 148)
- ALX1 (ALX homeobox 1)
- RECK (reversion inducing cysteine rich protein with kazal motifs)
- ESR1 (estrogen receptor 1)
- SMNDC1 (survival motor neuron domain containing 1)
- LDOC1 (LDOC1 regulator of NFKB signaling)
- ALX3 (ALX homeobox 3)
- SOX4 (SRY-box transcription factor 4)
- DUSP3 (dual specificity phosphatase 3)
- HBS1L (HBS1 like translational GTPase)
- NUS1P3 (NUS1 pseudogene 3)
- ADRA2C (adrenoceptor alpha 2C)
- CELSR2 (cadherin EGF LAG seven-pass G-type receptor 2)
- BBIP1 (BBSome interacting protein 1)
- DLG3 (discs large MAGUK scaffold protein 3)
- ACO2 (aconitase 2)
- SUPV3L1 (Suv3 like RNA helicase)
- IL16 (interleukin 16)
- GUSBP11 (GUSB pseudogene 11)
- RAB27A (RAB27A, member RAS oncogene family)
- AHNAK (AHNAK nucleoprotein)
- ATP6V1G2 (ATPase H+ transporting V1 subunit G2)
- EHMT1 (euchromatic histone lysine methyltransferase 1)
- LDAH (lipid droplet associated hydrolase)
- CCDC85C (coiled-coil domain containing 85C)
- CLTC (clathrin heavy chain)
- BCAT1 (branched chain amino acid transaminase 1)
- CDC14B (cell division cycle 14B)
- B9D1 (B9 domain containing 1)
- BAHCC1 (BAH domain and coiled-coil containing 1)
- APOD (apolipoprotein D)
- APRT (adenine phosphoribosyltransferase)
- FMO2 (flavin containing dimethylaniline monoxygenase 2)
- CYP11A1 (cytochrome P450 family 11 subfamily A member 1)
- PGAP4 (post-GPI attachment to proteins GalNAc transferase 4)
- PLEKHH3 (pleckstrin homology, MyTH4 and FERM domain containing H3)
- HSPG2 (heparan sulfate proteoglycan 2)
- CAPN3 (calpain 3)
- SATB1 (SATB homeobox 1)
- CHN2 (chimerin 2)
- KNOP1 (lysine rich nucleolar protein 1)
- CSTF1 (cleavage stimulation factor subunit 1)
- APOA1 (apolipoprotein A1)
- COIL (coilin)
- DHX29 (DExH-box helicase 29)
- NAV2 (neuron navigator 2)
- PVR (PVR cell adhesion molecule)
- API5 (apoptosis inhibitor 5)
- HK2 (hexokinase 2)
- CCL5 (C-C motif chemokine ligand 5)
- ASGR2 (asialoglycoprotein receptor 2)
- ADRA1A (adrenoceptor alpha 1A)
- NGRN (neugrin, neurite outgrowth associated)
- WDR83OS (WD repeat domain 83 opposite strand)
- SUGCT (succinyl-CoA:glutarate-CoA transferase)
- LIPA (lipase A, lysosomal acid type)
- CLEC4A (C-type lectin domain family 4 member A)
- BRCA2 (BRCA2 DNA repair associated)
- TRAPPC14 (trafficking protein particle complex subunit 14)
- AQP1 (aquaporin 1 (Colton blood group))
- DMTF1 (cyclin D binding myb like transcription factor 1)
- ADGRB3 (adhesion G protein-coupled receptor B3)
- GATA4 (GATA binding protein 4)
- CLOCK (clock circadian regulator)
- ARHGAP28 (Rho GTPase activating protein 28)
- ACTB (actin beta)
- NPR2 (natriuretic peptide receptor 2)
- KLHL35 (kelch like family member 35)
- KHDC4 (KH domain containing 4, pre-mRNA splicing factor)
- CD63 (CD63 molecule)
- ACTR1B (actin related protein 1B)
- ANKRD10 (ankyrin repeat domain 10)
- ITGA2B (integrin subunit alpha 2b)
- DNPH1 (2'-deoxynucleoside 5'-phosphate N-hydrolase 1)
- CALR (calreticulin)
- CTAG2 (cancer/testis antigen 2)
- LYST (lysosomal trafficking regulator)
- EXT2 (exostosin glycosyltransferase 2)
- ABCA1 (ATP binding cassette subfamily A member 1)
